Set: nasopharynx carcinoma DOID-9261 human GSE12452 sample 776
Species: Homo sapiens
Database: Enrichr library Disease Perturbations from GEO
Study: GSE12452
Set type: genes differentially expressed in disease samples or models against controls
Resource: http://www.ncbi.nlm.nih.gov/geo/

Up-regulated or higher (208):
BST2, CTPS1, COL4A2, FN1, ZNRF3, CENPH, PODXL, ITGAV, COL6A3, CMPK2, KNTC1, CCL3, HS3ST4, ARNT2, LOC100506718, HCAR3, ABCA3, CACNA2D1, RBBP8, HELLS, DEGS1, CLDN5, GAPDHP62, LINC00173, SERPING1,
ADAMDEC1, PDGFRL, MAP7D2, IL13RA2, INPP1, RCN2, CROT, BMP2, CCL19, CHI3L1, SORD, CHN1, SYNPO2, SLCO5A1, APOC1, IGLV4-60, PTPRG-AS1, BTN3A3, MEST, MNDA, POGLUT1, MMP1, GINS1, USP31, ISG15,
LRP4, GNLY, HERC2P9, USP18, SLC28A3, TENM2, CRISP3, PRR4, C1QC, CEP192, TMEM200A, FHOD3, NFE2L3, COL4A1, COL17A1, CAV1, BBOX1, GZMH, LHX2, ERO1B, ANKRD29, LINC01619, ZNF43, IDH1, COL4A5,
KLRC1, TNFSF4, EIF1AY, MMP12, CXCL11, ZNF84, PGAP1, RPS4Y1, MYBPC1, KREMEN2, WNT5A, LAMB1, SNHG3, DAPL1, WDR47, MMP3, IFIT1, CCL2, ZDBF2, GALNT11, ANGPT2, IFI44, PRR5-ARHGAP8, RAD51AP1, TYROBP,
CCL4, STAR, CCR5, CD200, PMAIP1, HOXA3, TNFAIP6, NUAK1, VASH2, COL22A1, TNFSF13B, LGR5, LRIG3, IFIT3, VRK2, XG, FLJ45482, MIR205HG, GREM1, GBP5, GZMA, SAC3D1, CXCL9, CCN3, XKR4,
KIF14, IGSF6, LOC284837, IFI44L, RAI14, NPL, PLAU, BEX3, TUBB2B, DTL, PRH2, CCL8, CSAG3, CRIM1, CCL5, AACSP1, RCN1, NEDD1, ROBO1, COL5A1, COL1A2, ADAM1A, PMS2P9, NKG7, TMEM150C,
ADAM23, LGALS1, KIT, TNFRSF11B, CHST15, GORAB, GZMB, CXCL10, CXCL3, PTGS2, C1QB, FCGBP, UBE2E3, PCOLCE2, OLFM4, USP9Y, TXLNGY, SOSTDC1, LUM, FCGR3B, KDM5D, XAF1, KCNS3, DDX3Y, IL15,
TNFSF15, TIMMDC1, BPIFA1, ID2, TM7SF3, HERC5, SPARC, HOXC6, EZH2, ID2B, LINC00622, PLA2G7, MASTL, OVOS2P, FJX1, USP32P2, COL5A2, C6orf141, SCAI, ZNF112, GHR, ZIC2, BCL2A1, CNTNAP2, NLRP7,
CENPK, PARM1, RSAD2, C1QA, MCM2, COL3A1, GMNN, TWSG1

Down-regulated or lower (392):
AADAC, AADACP1, ABCA13, ADGB, ADGRF1, ADGRG2, ADH1C, ADH7, ADIRF, AGR2, AGR3, AHNAK2, AKAP14, AKR1C3, ALDH1A1, ALDH1A3, ALDH3A1, AMY1A, ANXA1, ANXA3, ANXA9, APOBEC3A, AQP3, ARHGAP18, ARHGEF34P,
ARMC2, ARMC3, ASS1, ATP12A, ATP1B1, B3GNT7, BANK1, C11orf52, C11orf97, C19orf33, C1orf116, C1orf87, C7orf57, CALML5, CAPN14, CAPS, CAPSL, CATSPERD, CCDC17, CCDC190, CCDC74B, CCDC78, CCDC80, CCDC81, CCL15-CCL14,
CCN2, CD55, CDC20B, CDH26, CDHR3, CEACAM5, CEACAM6, CES1, CETN2, CFAP126, CFAP184, CFAP206, CFAP210, CFAP251, CFAP263, CFAP276, CFAP299, CFAP300, CFAP45, CFAP52, CFAP53, CFAP90, CFAP95, CFAP96, CGN,
CHI3L2, CHL1, CHST6, CHST9, CIB1, CIMAP3, CIMIP1, CIPC, CKB, CKMT1A, CLCA4, CLDN10, CLDN23, CLDN3, CLDN7, CLIC3, CLIC6, CLMN, CLU, CNFN, COXFA4L3, CRCT1, CRIP1, CRNN, CTSV,
CXCL1, CXCL17, CXXC5, CYP2B7P, CYP4B1, CYP4X1, CYSRT1, CYSTM1, DAW1, DHCR24, DHRS9, DMKN, DNAAF11, DNAAF4, DNAAF6, DNAH12, DNAH5, DNAH9, DNAI2, DNAI4, DNAI7, DNAJA4, DNALI1, DNER, DRC1,
DRC10, DRC12, DUOX2, DYDC2, DYNLRB2, DYNLT3, DYNLT5, ECRG4, EFHB, EGR3, ELF3, ELL3, ENKUR, ENPP4, ENPP5, EP300-AS1, EPHA2, EPS8, ERICH3, ERICH5, EVA1C, F3, FAM110C, FAM174A, FAM216B,
FAM221A, FAM3B, FAM3D, FAM81B, FANK1, FBXO15, FCRL4, FHL2, FKBP1B, FOS, GABRP, GALNT12, GBP6, GCLM, GCNT3, GCOM1, GDA, GDPD3, GGT6, GJB6, GMDS, GNE, GON7, GPR160, GPRC5A,
GRAMD1C, GRHL3, GSKIP, GSTA1, GSTA3, GULP1, H1-2, H19, HEBP2, HEY1, HOATZ, HS3ST6, HSPB8, ID1, IFFO2, IFI27, IFTAP, IL33, INAVA, IQUB, KCNE1, KCNRG, KLF5, KRT13, KRT14,
KRT18, KRT23, KRT24, KRT4, KRT6A, KRT6C, KRT78, KRT80, KRTDAP, LCN2, LINC01215, LIPH, LMO2, LOC100506582, LOC100506777, LOC101927416, LOC728196, LRP11, LRRC10B, LRRC34, LRRC46, LTF, LYPD6B, MAFF, MAL,
MALL, MANSC1, MB, MDH1B, ME1, MEIS2, MEIS3P1, METRNL, MGLL, MNS1, MORN5, MS4A1, MS4A8, MSLN, MSMB, MUC1, MUC13, MUC15, MUC16, MUC20, MUC4, MXD1, NBEA, NME5, NMU,
NQO1, NR4A2, NTN4, NUCB2, ODAD1, ODAD4, OSCP1, OXTR, PACRG, PCP4L1, PCSK5, PDZK1IP1, PGCKA1, PI3, PIERCE1, PIGR, PIR, PLAC8, PLEKHS1, PLS1, PPL, PRDX5, PROM1, PRR15, PRSS23,
PSCA, PTPRZ1, RAB38, RAB4A, RALGPS2, RBM24, RHCG, RHPN2, RIIAD1, RNASE4, ROPN1L, RPTN, RRAD, RSPH1, RSPH10B, RSPH4A, RSPH9, S100A12, S100A2, S100A8, S100A9, S100P, SAA2, SAA4, SAXO2,
SCEL, SCGB1A1, SCGB2A1, SCRN1, SCUBE2, SDCBP2, SDR16C5, SERPINB11, SERPINB13, SERPINB2, SERPINB3, SERPINB7, SGMS2, SH3BGRL2, SLC16A9, SLC22A16, SLC22A4, SLC27A2, SLC27A6, SLC2A10, SLC6A14, SLPI, SMAGP, SMIM22, SMIM5,
SNTN, SNX31, SPA17, SPAG1, SPAG6, SPATA17, SPATA18, SPINK5, SPINK7, SPMIP6, SPRR1A, SPRR1B, SPRR2B, SPRR3, SRD5A3, ST6GALNAC1, STOML3, SYBU, SYTL2, TALDO1, TAX1BP3, TCL1A, TEKT1, TEKT2, TIPE1,
TJP3, TMC5, TMEM125, TMEM190, TMEM231, TMEM232, TMEM45B, TMPRSS11B, TMPRSS11D, TMPRSS11E, TMPRSS4, TP53INP2, TPPP3, TPRG1, TSPAN1, TSPAN6, TSTD1, TTC29, TTC9, TUBA1A, TUBB2A, TUBB3, TUBB4B, TXN, UBXN10,
UGT1A10, UGT1A4, UPK1B, VPREB3, VPS37B, VSIG2, VWA5A, WASIR1, WFDC21P, XIST, ZBBX, ZMYND10, ZMYND12, ZNF165, ZNF185, ZNF204P, ZNF750
